phenacetin-4111
Homo sapiens, Harmonizome dataset CMAP Signatures of Differentially Expressed Genes for Small Molecules

Set type: small molecule perturbation
Association: gene-small molecule associations by differential expression of gene following small molecule perturbation
Measurement: gene expression by microarray

Increased expression (98):
- MAPRE2 (microtubule associated protein RP/EB family member 2)
- MTMR1 (myotubularin related protein 1)
- GNG7 (G protein subunit gamma 7)
- KATNB1 (katanin regulatory subunit B1)
- AGRP (agouti related neuropeptide)
- AQP3 (aquaporin 3 (Gill blood group))
- APOBEC3C (apolipoprotein B mRNA editing enzyme catalytic subunit 3C)
- NFKBIB (NFKB inhibitor beta)
- PRDM12 (PR/SET domain 12)
- PRODH2 (proline dehydrogenase 2)
- AHSP (alpha hemoglobin stabilizing protein)
- TMEFF1 (transmembrane protein with EGF like and two follistatin like domains 1)
- TTLL5 (tubulin tyrosine ligase like 5)
- BTBD8 (BTB domain containing 8)
- HSPG2 (heparan sulfate proteoglycan 2)
- ATP1A2 (ATPase Na+/K+ transporting subunit alpha 2)
- SULT4A1 (sulfotransferase family 4A member 1)
- CYP2A7 (cytochrome P450 family 2 subfamily A member 7)
- ASPH (aspartate beta-hydroxylase)
- CHRNA3 (cholinergic receptor nicotinic alpha 3 subunit)
- NFATC4 (nuclear factor of activated T cells 4)
- KANK1 (KN motif and ankyrin repeat domains 1)
- ZNF3 (zinc finger protein 3)
- GAS7 (growth arrest specific 7)
- TRIM68 (tripartite motif containing 68)
- AKAP8L (A-kinase anchoring protein 8 like)
- TMLHE (trimethyllysine hydroxylase, epsilon)
- SKI (SKI proto-oncogene)
- ATF7 (activating transcription factor 7)
- ACYP1 (acylphosphatase 1)
- ZMIZ2 (zinc finger MIZ-type containing 2)
- HECW1 (HECT, C2 and WW domain containing E3 ubiquitin protein ligase 1)
- DOP1A (DOP1 leucine zipper like protein A)
- HOXB5 (homeobox B5)
- CA1 (carbonic anhydrase 1)
- LIMCH1 (LIM and calponin homology domains 1)
- AHNAK2 (AHNAK nucleoprotein 2)
- PPP2R1B (protein phosphatase 2 scaffold subunit Abeta)
- SGCD (sarcoglycan delta)
- SCUBE3 (signal peptide, CUB domain and EGF like domain containing 3)
- TBL1Y (transducin beta like 1 Y-linked)
- CEND1 (cell cycle exit and neuronal differentiation 1)
- TOP3B (DNA topoisomerase III beta)
- RNF32 (ring finger protein 32)
- ADRA1A (adrenoceptor alpha 1A)
- EFCAB11 (EF-hand calcium binding domain 11)
- HCN2 (hyperpolarization activated cyclic nucleotide gated potassium and sodium channel 2)
- PPP1R9A (protein phosphatase 1 regulatory subunit 9A)
- SLC35E2A (solute carrier family 35 member E2A (pseudogene))
- FLOT1 (flotillin 1)
- EPHB2 (EPH receptor B2)
- EFNA3 (ephrin A3)
- EMID1 (EMI domain containing 1)
- NALF2 (NALCN channel auxiliary factor 2)
- TMEM144 (transmembrane protein 144)
- ALDOB (aldolase, fructose-bisphosphate B)
- MXD4 (MAX dimerization protein 4)
- CD84 (CD84 molecule)
- JAG1 (jagged canonical Notch ligand 1)
- CEP41 (centrosomal protein 41)
- ELF4 (E74 like ETS transcription factor 4)
- STUM (stum, mechanosensory transduction mediator homolog)
- SLC17A7 (solute carrier family 17 member 7)
- MAPK7 (mitogen-activated protein kinase 7)
- RGS10 (regulator of G protein signaling 10)
- LOC729164
- CSDC2 (cold shock domain containing C2)
- PKNOX2 (PBX/knotted 1 homeobox 2)
- PAFAH2 (platelet activating factor acetylhydrolase 2)
- OR1E1 (olfactory receptor family 1 subfamily E member 1)
- CAPZB (capping actin protein of muscle Z-line subunit beta)
- NDST1 (N-deacetylase and N-sulfotransferase 1)
- BRD4 (bromodomain containing 4)
- CYTH1 (cytohesin 1)
- ADGRL1 (adhesion G protein-coupled receptor L1)
- UGT8 (UDP glycosyltransferase 8)
- TBX6 (T-box transcription factor 6)
- ICA1 (islet cell autoantigen 1)
- COL1A1 (collagen type I alpha 1 chain)
- SERPINF1 (serpin family F member 1)
- CYP4F12 (cytochrome P450 family 4 subfamily F member 12)
- RASIP1 (Ras interacting protein 1)
- ARAP1 (ArfGAP with RhoGAP domain, ankyrin repeat and PH domain 1)
- SH3BP2 (SH3 domain binding protein 2)
- TBC1D22A (TBC1 domain family member 22A)
- APOE (apolipoprotein E)
- COMT (catechol-O-methyltransferase)
- SDHD (succinate dehydrogenase complex subunit D)
- ZIC3 (Zic family zinc finger 3)
- LRCH4 (leucine rich repeats and calponin homology domain containing 4)
- DYM (dymeclin)
- CDH4 (cadherin 4)
- SAFB2 (scaffold attachment factor B2)
- RRN3P1 (RRN3 pseudogene 1)
- TEX13B (testis expressed 13B)
- SRCAP (Snf2 related CREBBP activator protein)
- CRY2 (cryptochrome circadian regulator 2)
- CMKLR1 (chemerin chemokine-like receptor 1)

Decreased expression (95):
POLH, TICAM1, PLEKHF1, TAOK1, ALS2CL, TRIP10, MMP3, SCN10A, BAGE, RNF126P1, DYSF, CD82, CDADC1, CHST10, TSNAXIP1, CFAP69, NFKBIL1, KCNS1, QPCTL, CTNNBL1, KDM8, FLJ21369, CDHR2, COPZ2, ETV6,
ERCC4, CORT, SLC38A12, NEAT1, PLPPR1, EIF2S3, UBTD1, CEL, BAHCC1, STAB2, GUSBP3, ZNF446, OPRPN, MFSD11, USB1, ELP6, PPT2, DNMT3A, TNS2, ZNF304, GINS4, PADI1, ABLIM3, PDE8B, ZNF282,
ELOA2, CYP26A1, GID4, VGF, IPO8, PIK3R2, PDPR, DRD1, ALPK1, RNPEPL1, CHRNA9, RPAP1, STRA6, PRSS53, ZNF516, RNF125, GNL1, C1orf21, RIGI, RALGPS2, PLEKHG6, ZNF652, SCGB2A2, HCAR3, DNAJC28,
TEP1, ZBTB22, ALKBH4, NAA80, ZNF324, HP1BP3, ABCC2, OR1D2, DEAF1, TPRA1, H2BC17, HMOX1, EPB41L5, TFF2, HDAC11, C14orf132, GNAZ, ABI3BP, LAX1, GNG13
